Activin Impacts Allocation Ectoderm GSE127482 1
Mus musculus, Enrichr library RNAseq Automatic GEO Signatures Mouse

Study: GSE127482
Set type: genes differentially expressed between conditions of a GEO RNA-seq study

Up-regulated or higher (250):
Fosl2, Cbln1, Tmem163, Ptpn13, Mest, Greb1l, Arap3, Jph2, Dsc2, Pmp22, Pkdcc, Jade3, Fgfr3, Ldb3, Dse, Phlda1, Gmnc, Amot, Gm7694, Galnt16, Tax1bp3, Rtl8a, Rtl8b, Zfp618, Ppm1e,
Igf2, Ecscr, Gata2, Dusp5, Sms, Farp1, Ppp1r9a, Lhfpl2, Gbx2, F5, Mdn1, Arid3b, Synpo2l, Gpx3, Pcdhgc3, Rbms1, Lin28a, Zeb2, Glul, Gm28635, Heg1, Cavin1, Itgb3, Lpar6, Parva,
Lmx1b, Fzd2, Arhgap29, Fat1, Pdzd2, Ark2c, Glis3, Stk32c, Kctd12, Rnd1, Cryab, Tnfrsf19, Myh10, Ms4a4d, Ankrd1, Gramd4, Itga8, Acta2, Egfr, Flna, Sh3pxd2b, Sgce, Nr6a1, Pdk1, Slc22a23,
Socs3, Colec12, Fras1, Smyd1, Epha4, Igfbpl1, Rasal2, Crb2, Akap12, Myof, Ca2, Tagln, Lgi1, Bmp2, Ppp1r16b, Hdac6, Nrp2, Flnc, Magec2, Peg10, Wnt7b, A4galt, Slc7a1, Frzb, Fhl1,
Sertad4, Greb1, Lrig1, Etl4, Ezr, Kdr, Zfp988, Dock7, Tnnt2, Vgll3, Samd4, Myh7, Tnnt3, Hhat, Pakap, Eras, Kcnf1, Trim71, Pcdh7, Kirrel1, Pxdn, Gm8113, Efna5, Ephb1, Zfp608,
Vcl, Coro2b, Frem2, Wnt1, Lsp1, Suv39h1, Hspb8, Tal2, Vgll4, Cyp26a1, Sox13, Pcsk1n, Rhoj, Sulf1, Ap1s2, Msn, Prss23, Klf3, Styxl2, Ptn, Col4a2, Fgfr2, Ehd4, Atp1a1, Dag1,
Nptx2, Myo1c, Slc2a3, Adm, Ppm1l, Shisa2, Cdh2, Nedd9, Tspan9, Csf1, Rgl1, Krt8, Wls, Csrp1, Akap13, Gm10233, Nuak1, Rnf213, Hopx, Ildr2, Vldlr, Tnfrsf21, Myo18a, Prtg, Cited2,
Usp6nl, Ror2, Ror1, Ifitm1, Actn1, Bmp7, Peg3, Uaca, Plxnd1, Emb, Zfp36l1, Krt19, Nid2, Zc3hav1l, Adamts15, Vangl1, Pappa, Anxa3, Gadd45a, Olfml3, Foxd4, Rhbdf1, Ntn1, Flnb, Rbm20, Bmp4,
Tnfaip2, Sox9, Ets1, Sms-ps, Xylt1, Zbtb16, Tcf20, Add3, Id3, Col1a2, Eno3, Mapkapk2, Nxf7, Lrp2, Axin2, Armcx4, Nr2f2, Cdc42ep1, Aif1l, Afap1l2, Zfp521, Tmem132c, Hip1, Des, Ankrd52,
Id1, Col5a2, Cdh6, Tnnc1, Myh6, Irs1, Zbed6, Lats2, Plekha2, Tjp1, Klhl13, Peg12, Arhgap1, Pik3r3, Net1, St3gal5, Col18a1, En1, Mmd, Id2, Col4a1, Specc1, P3h2, Podxl

Down-regulated or lower (248):
2610528J11Rik, Aass, Abat, Acadl, Acss1, Adarb2, Adss1, Ahr, Akap19, Akap5, Aldh5a1, Als2cl, Aopep, Apela, Atp10d, Atp1a2, Atp1a3, Atp1b1, Bcl11a, Bcl11b, Bgn, Calca, Calcr, Calr, Camk2b,
Camk2n1, Ccdc85a, Ccn2, Cd59a, Cd59b, Cdh1, Cdh3, Cdhr1, Cdk5r2, Cdk6, Chchd10, Chrna4, Chst1, Chst15, Cldn11, Cldn6, Cldn7, Cnmd, Cntn2, Col3a1, Coro2a, Cpeb1, Cpt1a, Crabp1, Crb3,
Creld1, Cripto, Crispld1, Csdc2, Cthrc1, Cxcl12, Cxcl16, Dclk1, Dcx, Deptor, Dll1, Dnajc6, Dnmt3b, Doc2a, Dok2, Dtx1, Efr3b, Ell2, Enpp2, Enpp3, Enpp5, Epcam, Epha2, Ephx1, Erbb3,
Esrp1, Etv5, Fabp3, Fabp5, Fgf14, Fgf4, Frmd4b, Fut9, Galnt3, Galr2, Gfra1, Glis2, Gm10775, Gm2897, Gm3164, Gm6166, Gng3, Gpr37, Grik3, H2-Q6, Hes6, Hif3a, Hsd17b11, Htr3a, Ifi30,
Igfbp3, Igsf8, Il7, Ina, Irf1, Itpkb, Jade2, Jph1, Kazn, Kbtbd11, Kcnj3, Kcnq3, Kcns2, Kndc1, L1td1, Lama4, Lamtor3l, Lefty1, Lefty2, Lgmn, Lgr4, Lrpap1, Lrrc3, Ly6e, Lynx1,
Lypd6, Lypd6b, Lzts1, Map7, Mapk13, Mapkapk3, Mmp11, Mpzl2, Msantd3, Mtcl1, Mthfd1, Mup6, Myb, Myo10, Nanog, Ncam1, Nckap1l, Ndrg1, Ndrg2, Necab3, Nefl, Nes, Nfasc, Ngfr, Nhlh2,
Niban1, Nkx3-1, Nodal, Arc, Nopchap1, Nrsn1, Ntrk3, Optn, Otx2, Oxct1, Parm1, Pcmtd1, Pde1b, Pde9a, Pdlim1, Pdpn, Pdzk1, Penk, Pgm2, Phc1, Pid1, Pitx2, Plaat1, Plcg2, Pls3,
Plxnc1, Pmepa1, Pmm1, Pou5f1, Pou6f1, Ppfibp2, Ppl, Ppp1r14c, Ptpn3, Pxdc1, Pycr2, Ramp3, Rasd2, Raver2, Rgcc, Rnd2, Rps18-ps3, Ryr2, Scube3, Sema6c, Serpinb9, Sfn, Sfrp1, Skil, Slain1,
Slc22a3, Slc39a8, Slc45a4, Slc6a15, Slc7a14, Slc7a3, Slitrk3, Smyd2, Snph, Snta1, Spock2, Spon1, Sptb, St14, Steap3, Stmn2, Syt9, Taok3, Tcte2, Tdrd5, Tent5a, Tex21, Tgm2, Tlcd3b, Tle5,
Tmem154, Tmem254, Tmem63a, Tmem98, Tnnt1, Trh, Trib1, Trim67, Ttyh1, Tub, Tuba4a, Tubb3, Ubr7, Uchl1, Ugt8a, Upp1, Utf1, Vrtn, Wscd1, Zfp946, Zic2, Zic3, Zic5
